Organism: Homo sapiens
Source: Enrichr library L1000 Kinase and GPCR Perturbations
Set type: genes differentially expressed after knockdown, knockout, mutation or overexpression of the named gene
Resource: https://clue.io/

Up-regulated or higher (300):
A4GNT, AAR2, ABCB11, ABCC9, ABHD8, ACR, ACTR3B, ADGRB3, ADTRP, ANO2, AP4E1, APH1B, ARMC7, ASB4, ATOH1, ATXN3L, ATXN7L1, AVPR1A, B3GALT5, BBS9, BEST2, BICDL1, BMP10, BMP15, C14ORF56,
CACNA1F, CACNA1I, CACTIN, CAPN11, CCT8L2, CD209, CD4, CDC14A, CDON, CELA2A, CELA2B, CELA3A, CELA3B, CFAP68, CFTR, CHRM5, CHRNB3, CHRNB4, CIB2, CLCNKB, CLDN14, CLTA, CMA1, CNNM2, CORO7,
COX10, COX4I1, CPA1, CPA2, CPS1-IT1, CRHR2, CRYBA1, CRYBB2P1, CSPP1, CTRB2, CYP2U1, DCAF13, DECR1, DGCR11, DISC1, DKFZP434C153, DLG1, DLGAP1, DNAAF8, DNAI4, DSCR4, EDRF1, EFNA2, EIF3F, EMX1,
EPB41L4A, EPB41L5, ESF1, F2RL2, FAM135A, FAM13C, FAM182B, FAM215A, FGF16, FGF20, FLJ11710, FLJ20712, FOXC2, FOXE3, FOXN1, FRAS1, GABRQ, GAD2, GAPDH, GCNT4, GFM1, GLRA1, GPR137, GPR173, GPR85,
GPRASP3, GRID2, GRIK3, GRIN1, GTF3C5, GUCA2B, H3-4, H4C4, H4C7, HR44, HS3ST3B1, HSD17B10, HTR4, HTR6, IFNA1, IFNA10, IKZF3, ING4, IPPK, ISCA1, KCNK13, KLHL11, KLHL25, KMT2D, KNL1,
KRT32, KRT35, KRTAP1-3, KRTAP2-4, KRTAP4-7, KSR1, LATS1, LCOR, LGALS13, LGI2, LILRB5, LMTK2, LOC100287483, LOC100505870, LOC389906, LOXL3, LRRN2, MAP2K5, MAPK4, MASP1, MC2R, MCHR1, MED9, MGAT5, MGC13053,
MIR622, MOGAT2, MROH7, MRTFA, MTRF1L, MTSS2, MYCNOS, MYL6, MYO5A, N4BP2L1, NBR2, NEU3, NEUROG3, NFKBIB, NFRKB, NOX3, NPBWR2, NPY4R, NR5A1, NR6A1, NSUN7, NXPE4, OCM2, OLAH, ONECUT1,
OR10J1, OR11A1, OR1E1, OR2W1, OR3A1, OR7A10, OR7E87P, ORC4, OVOL2, P2RY4, PAPOLB, PCDHA6, PDC, PDE6A, PDE6H, PDHA2, PDYN, PHF8, PITPNM3, PIWIL2, PKD2L2, PLA2G2E, PMFBP1, PNLIPRP1, PNLIPRP2,
POTEKP, POU6F2, PPARA, PPIG, PPY, PRDM14, PRG3, PRKCE, PRKN, PSMD9, PTK2, PTPRJ, PURG, RAB7A, RAE1, RBM12B-AS1, RBM25, RBMXL2, RBMY2FP, REG1CP, RGS6, RIMS1, RNF32, RPGRIP1, RPL18,
RPL24, RPL28, RPS16, RPS20, RPS21, RPS6, RPS6KA6, RUNX2, RXFP3, S1PR5, SARDH, SCN10A, SCN11A, SEMA7A, SESN1, SHOX, SIK2, SLC22A14, SLC25A42, SLC25A44, SLC25A6, SLC4A10, SLCO1A2, SMG6, SMG7-AS1,
SMIM2, SNX13, SP3P, SPIDR, SPMAP2, SSTR1, ST7L, TAAR5, TAF7L, TAS2R13, TAS2R3, TAS2R7, TCF25, THNSL1, TLL1, TPT1, TRMO, TRMT44, TSBP1, TSKS, TSSK2, TTC1, TTC22, TUBA1C, UCP1,
UNC5C, USP2, VENTXP1, VIPR2, VPS50, VPS53, YY1, YY2, ZBTB40, ZC2HC1C, ZCWPW1, ZFP36L1, ZIM2, ZNF132, ZNF205-AS1, ZNF212, ZNF3, ZNF407, ZNF440, ZNF667, ZNF695, ZNF778, ZNF780B, ZNF835, ZXDB

Down-regulated or lower (300):
ABCB9, ADAM19, ADCYAP1R1, ADGRE3, ADRA1D, AKIRIN2-AS1, ANK1, ANKLE2, APEH, ART1, ATF6B, ATP11A, ATP1B4, ATP5PD, AVP, B4GALT7, BICD1, BMP8B, BRD7P3, BRSK2, BTBD7, C13ORF41, C22orf46P, C3orf36, CACNA1C,
CACNA1S, CASP2, CAST, CBL, CD22, CDC20, CDH20, CDK5R2, CDKL5, CFAP46, CHMP4A, CHRNE, CLCN1, CNGB1, CNTN5, COL19A1, COPA, COX8A, CPLANE1, CRHR1, CROCC, CROCCP3, CRYBA4, CRYGC, CSNK1G1,
CYCS, CYP2A7P1, CYP2R1, CYSLTR1, DCAKD, DDR1-DT, DEDD, DHPS, DMAC2L, DNAJC16, DRD4, DRICH1, DUX4L8, EFR3B, EIF4G2, ELOVL5, EMSY, EPHA5, EPOR, EPS15L1, ETFB, EXOSC1, FAIM2, FAM3A, FAM89B,
FBXO11, FBXO24, FBXO42, FOXD2, GABRG3, GALK1, GBX2, GFER, GFI1B, GLP1R, GNAO1, GPR25, GPR32, GPR37L1, GPR50, GPR75, GRIK1, GRIP1, GRTP1, GUCY2D, GYPE, H2AP, HAND2, HAP1, HAUS5,
HCG4B, HDAC6, HOXD12, HRC, HROB, HTR3B, IBTK, IFNA6, IFNW1, IFRD2, IGH, IKZF4, IL36A, INCENP, INPP5B, ITFG2, ITPR3, KCNAB3, KCNC2, KCND1, KCNH1, KCNIP1, KCNQ3, KDM8, KIAA0408,
KIR2DS3, KIR3DS1, KLHL1, KLHL29, KRT19P2, KRT38, LDB3, LGALS14, LHX5, LILRA1, LIMK1, LINC00474, LINC02249, LMAN1L, LOC100130741, LOC100131298, LOC730227, LPAL2, LRRC41, LY6G6E, LZTS1, MAP3K6, MAPK11, MAU2, MBOAT7,
MCF2, MIA2, MIF, MINAR1, MIP, MMP27, MOCS3, MRC2, MROH9, MRPS16, MRPS34, MSH3, MSH6, MTHFR, MTMR8, MTNR1A, MTOR, MYH13, MYLK3, MYT1, NCAPH2, NCOR2, NDUFAF5, NOS1AP, NPAS2,
NPHP1, NPHP4, NPHS1, NPTXR, NPVF, NR2C2, NT5M, OGFOD2, OGG1, OR10C1, OR10H1, OR12D2, OR1F1, OR2J2, OR2J3, OR52A1, OR7C1, OSBPL10, OTUD7B, PAX3, PAX5, PBOV1, PCDH1, PCDHA2, PCDHA5,
PDE11A, PDE12, PDX1, PHLDA2, PORCN, POU4F2, POU4F3, PPIAL4A, PPP1R3A, PQBP1, PRIM2, PSORS1C1, PUF60, PVT1, QPCTL, QTGAL, RAB3A, RAD51, RBPJL, RERE, RFPL2, RFX3, RFXANK, RGR, RHO,
RIMS2, RIN3, RNF123, RNF126P1, RNF2, ROR1, RPL23AP53, RPL3L, RPS19, RPS3A, RPS7, RUSC1, S100G, S1PR2, SCAND2P, SCN4A, SCNN1G, SDHB, SEC24D, SEMG2, SHANK1, SHBG, SLC15A1, SLC18A3, SLC19A4P,
SLC1A7, SLC66A3, SNRNP35, SNX29P2, SPATA31C2, SPRR2C, SPTB, SPTBN4, SQSTM1, SREK1IP1, SSTR5, ST8SIA2, STUB1, SYCP1, TAOK3, TAP2, TAPBP, TBCE, TBL1Y, TBX6, TEDC2, TEX13A, TIMP1, TLE6, TMPO,
TNKS, TRAM1, TRAV8-3, TRBV10-2, TRGV5, TRIM10, TRIM46, TULP1, UBC, UBR4, ULK4, UNC13A, USP27X, USP49, UTS2, WNT3, WNT8B, XYLB, ZFR2, ZNF174, ZNF200, ZNF484, ZNF613, ZNF614, ZNRF4

Gene set: GPRC5C knockdown 96h PC3
